Organism: Mus musculus
Source: Enrichr library Drug Perturbations from GEO
Set type: genes differentially expressed after treatment with a drug or compound
Resource: http://www.ncbi.nlm.nih.gov/geo/

Up-regulated or higher (310):
1700021J08Rik, 4732465J04Rik, 4933411G06Rik, 5430406J06Rik, Grp, Acer2, Acin1, Ackr5, Actb, Adamts19, Adcy8, Adora2a, Agt, Alas2, Aldh1a1, Aldh1a2, Ankrd13d, Aqp1, Arg2, Arhgap45, Atf5, Atp2a1, B2m, Bckdhb, Bcl6,
Birc3, Bst2, C1ql2, C2, C4a, Cabp7, Calb2, Camp, Camsap3, Cap2, Casp1, Cbln1, Cbln4, Ccl5, Cct5, Cd209e, Cebpb, Cfp, Cga, Ch25h, Chrd, Chst8, Ciart, Clec2d, Cort,
Cpeb1, Cpne4, Cpne6, Cpne7, Crabp1, Crispld2, Crlf1, Crybb1, Cryge, Csta2, Ctsd, Ctss, Cyren, D230040A04Rik, D630023F18Rik, Dbp, Dcn, Dcxr, Ddc, Ddit4, Dlx2, Doc2g, Dok3, Drd1, Dusp5,
Dynll2, Eif2ak2, En1, Etnppl, F2r, Fam107a, Fam171a1, Fermt1, Ffar3, Fibcd1, Fig4, Fmc1, Foxa1, Frmd7, Gal, Gatm, Gbp3, Gbx2, Gclc, Rgs16, Gfap, Ghdc, Gjb2, Gjb6, Glul,
Gm10304, Gm14325, Gm2897, Gm3336, Gm4832, Gm4997, Gm5069, Gm7347, Gm7609, Golm1, Gpd1, Gpr68, Gpt2, H1f0, H1f2, H2-D1, H2bc27, H3f5, H4c11, Hbb-b2, Hbb-bs, Hbb-bt, Hebp1, Hic1, Hif3a,
Higd1a, Hmox1, Hrk, Htr5b, Ifi27, Ifi27l2a, Ifi47, Ifit3, Ifitm2, Ifitm3, Igf2, Igtp, Il12b, Irf7, Irf9, Irgm2, Isg15, Islr2, Klhl13, Klk8, Krt24, Lcn2, Lct, Lefty1, Lgals3bp,
Lrg1, Lurap1l, Ly6a, Ly6c1, Ly6g6e, Mal, Mapda, Mdh1, Mfsd2a, Mgp, Mip, Mobp, Mog, Ms4a15, Mslnl, mt-Nd4l, mt-Nd6, Mt2, Mycl, Myl2, Ndrg2, Neurod2, Nlrc5, Nlrp1a, Nmb,
Arc, Npas4, Npm3, Npm3-ps1, Nppa, Nptx1, Nr1d1, Nr1d2, Nr4a2, Nrip3, Nrp1, Ntn5, Ntng1, Oasl2, Oip5os1, Olfml2b, Omp, Or4a76, Or5d16, Or5i1, Or6c68, Or8c17, Or8w1, Otop2, Paics,
Pam, Pam16, Parp14, Pcdh20, Pcdhb18, Pcna, Pcp4, Pdyn, Pebp1, Penk, Pheta2, Pigr, Pigt, Pkp2, Plac8, Plekhd1, Plin4, Potefam1, Ppm1e, Ppp1r1b, Pramel39-ps, Pramel3c, Pramel4, Prkcd, Prok2,
Prox1, Prph, Prpsap1, Prr7, Psmb9, Psmd6, Ptgds, Ptpn18, Ptpn5, Pvalb, Rab37, Ramp2, Ramp3, Rasl11a, Rasl11b, Ret, Rflnb, Ripk3, Rn18s, Rnf182, Rnf2, Rpl14, Rpl18a, Rps25, Rps3a1,
Rraga, Rsad2, S100a5, S100a8, Scara3, Scgn, Scrg1, Serpina3n, Serpinb6b, Serpind1, Serping1, Sertm1, Sgk1, Spp1, Shb, Slc13a4, Slc17a6, Slc25a4, Slc26a4, Slc27a1, Slc4a1, Slc66a1, Slc6a12, Slc6a13, Slc6a3,
Slc8a2, Smim3, Xdh, Sp7, Sp8, Spink8, Sprr2a1, Stat1, Stk32c, Sult1a1, Swi5, Tanc1, Tas2r131, Tatdn2, Tfcp2l1, Tgfb2, Th, Tmem108, Tmem50a, Tnfrsf25, Tnnt1, Top6bl, Tshz2, Tspan3, Ttc9,
Unc5b, Usp18, Vmn1r75, Wap, Wfs1, Wipf3, Xrn1, Zfp874a, Zpld2, Zxda

Down-regulated or lower (290):
Adgrl4, Cdkn1c, B4galt4, Prpsap2, Igfbp2, Gpd1l, Tjp1, Hoxc4, Tnnc1, Slit1, Cox8b, Ptprd, Tfap2e, Ptprv, Sdhd, Ptprt, Cbln2, Cckbr, Gzmn, Samtor, Tuba3b, Ttc22, Slc17a7, Nmbr, Nrn1,
Gata2, Ipcef1, Snap91, Cyp2c54, Slc18b1, Slc30a3, Eid1, Avp, B4galt2, Cdc123, Esyt3, Blnk, Or10p21, Cldn2, Or1ak2, Or52i2, Tafa1, Igfbp6, Gucy2g, Cd59a, 9330159N05Rik, Btbd10, Ube2j1, Gkn3, Tmem121b,
Klk6, Doc2a, Rgs5, Gpr88, Rer1, Cyfip2, Vps26b, Dusp1, Saa1, Atrnl1, Spata9, Ms4a4c, Snx7, Vapa, Cadps2, Cd74, Hoxa7, Bcap31, Adam9, Kpna3, Ndufaf2, Cnih3, Hkdc1, Sftpc, Ptprb,
Ecrg4, Dctn1, Dkkl1, Pltp, Ptges3l, Pom121, mt-Atp6, Pcsk9, Gramd4, Cryzl1, Coch, Noct, Myl4, Ecel1, Or4c58, Hspb3, Eif4e, H2ac1, Calr, Stx1a, Egr2, Cfap20, Syt13, Wfdc2, Gp1bb,
Epop, Prkar1b, Gnl2, Or56a3, Serinc2, Inpp5j, Ndufb4, Lmo2, Kcne2, Nptx2, Rxrg, Washc5, Inhba, Sostdc1, Ca12, Mkx, Tnr, Cct7, Pnmt, Hspa12b, Serpina4-ps1, Plaat1, Folr1, Kl, Or1ab2,
Pitrm1, Maea, Cd72, Or5ac16, Cfap144, Cfap90, Mrpl13, Prl, Ndufa5, Gpx3, Kcnv1, Prr23a4, Rprm, Lce1b, Nudt3, Enpp2, Sowahb, Vopp1, Mvd, Hdc, Pcmtd2, Clic6, Garnl3, Arnt2, Mtmr12,
Olfm3, Ywhae, Dmkn, Stmn1, Calml4, Fgf16, Arf4, Trim54, Pdia4, Rasgef1a, Mycbpap, Snapc2, Tubb3, Flt1, Rasgef1c, Neu2, Elfn1, Haus2, Ednrb, S100b, Efnb2, Pmch, Kcnj12, Sox18, Mxd3,
Erdr1x, Gabra3, AW551984, Hs3st2, P2ry12, Slc16a8, Selenok, Dynlrb2, Gm9831, Defb11, Sox2, Rab20, Or5h18, C330006P03Rik, Tmie, Slc23a3, Mlf1, Erbin, Hcrt, Crb3, St8sia3, Fgf3, Pierce1, Pgrmc1, Fnbp1l,
LOC545285, St13, Spata31d1a, Alpl, Eeig2, Pla2g6, Fxyd7, BC061194, Ttr, Bnip5, Trim17, Vat1, Ccr10, Sfr1, Igsf21, Wnt10a, Myl9, Asb7, Enc1, Nwd2, R3hdm2, Pdf, Impa1, Tox3, Tmem203,
C130074G19Rik, Tsr3, Stac2, Abcd3, 1700003E16Rik, Paip2, Tmed2, Or5ae2, Zfp941, Cck, Rassf3, Hspa5, Nol4, Kcnb1, Sstr2, Fam78a, Cd93, Entrep2, Tbr1, Tnmd, Scn4b, Cfap263, Hpcal1, Ak8, Otx2,
Gh, Rasgef1b, Tdg-ps2, Serpina9, Rsph1, Ccl21a, LOC100041504, Klhl10, Tmem178, Vhl, Ces1d, Pisd-ps1, Wdr6, Hace1, Cfap126, Egr1, Otud6b, Cpne9, Ube2ql1, Ido1, Nae1, Tbx1, Tomm70a, Edc3, 9130024F11Rik,
Pramel48, Slc41a2, Ngb, Zic1, Medag, Susd2, Slc39a10, Agpat3, Vxn, Myh11, Dusp14, Lbhd2, Kpnb1, Gm9966, Ppp1cc

Gene set: methamphetamine 10836 mouse GSE30305 sample 2621
Study: GSE30305
